Organism: Homo sapiens
Source: Harmonizome dataset LINCS L1000 CMAP Chemical Perturbation Consensus Signatures
Set type: small molecule perturbation
Association: gene-small molecule associations by differential expression of gene following small molecule perturbation
Measurement: gene expression by L1000 assay

Increased expression (240):
SNRPF, ATF5, CD320, VDAC1, EPHB4, RPS27A, DDIT3, CDC45, RNPS1, SCAND1, IL33R, MMP1, AKR7A2, PKIG, BRCA2, RALA, RPL22, CNDP2, DSC2, ENTREP2, CXCR2, EPHA7, TRPC6, PLEKHA5, SPON2,
ELF2, IL12RB2, MYEF2, SKP2, PAPOLG, ZNF362, TUBA1A, ATOX1, CANT1, H2BC15, ATP6V1D, CCL11, SIRT4, SERPINB4, LIPG, ADAM8, RASGRP2, EIF1, RPS15A, CNTN6, KCNK13, ARHGAP25, CYP19A1, HELLS, GLT8D1,
ABHD5, KIN, NRTN, CDH2, MLANA, TSEN34, INTS6, ACKR4, BPTF, TNFSF4, C1S, POU4F2, NSDHL, LRRC17, HBBP1, GM2A, IL26, IL3, SLC75A1, ZNF148, FBXO4, PLXNC1, GOLPH3L, BBX, UFSP2,
MFAP1, CCNA1, LATS1, TPD52L2, CHGA, FBLN5, DCN, WASL, HSD17B11, DNPEP, WNT5A, EAF2, SLC24A3, MBOAT7, PLK4, H3C1, EPS15L1, TXNL4B, HEPH, MXRA7, PNMA2, CDH9, ADH5, SUPV3L1, C1orf50,
SLCO4C1, EFNB2, SDF2L1, TAS2R10, PER3, CEP295, ZEB1, HSD3B2, MAP3K13, ANKRD28, RABL3, TRIB3, ABI3BP, DYNC2LI1, SPIB, MMP2, SLC2A2, IFI6, TRPA1, SLC6A20, CALCB, CEL, PNPLA3, VNN2, PAX3,
SHOX2, TULP3, KIF16B, MMP10, ZNF234, CYSLTR1, IGF2BP2, KLC1, MCF2L2, SHLD2, PPM1E, DUSP7, GCFC2, H2BC3, KCNK12, SPARC, CELF2, LINC00588, IL24, ZNF154, ZNF770, VPS28, C1R, CNOT2, TLL1,
SMIM7, TUBB6, BAZ2A, C2CD5, CSRP1, LIPC, SIM1, KIAA0408, STUB1, GAREM1, JMJD6, PTK2, ADGRE3, KCNJ15, CRELD2, LMCD1, RIOK2, SGCD, USP48, GNA15, SGCG, ZCCHC2, ZNF217, ALDH4A1, RNF44,
BTC, PNMA1, ADRA2A, HMGCS1, AFG2B, ARMC9, PCDH17, F10, ZFAND3, IFI27, DTWD1, COL6A2, ATF2, FMO5, CXCL6, AADAC, SPON1, ISOC2, SLC33A1, ICE1, ADAMTS8, KANSL1L, PRKCA, CORIN, HERC4,
FAM193A, ABRAXAS2, DEPDC1B, ZNF668, PDE12, PTGFR, COL5A1, MRPS31, MMP3, ITSN2, NALF1, ANXA6, IQCH, DYNC1LI2, DNAJC28, HHLA2, OR2J3, CCDC69, UTP20, NDUFAF5, FBXL7, ZNF140, CNGB1, LGALS3BP, MMP12,
PTTG2, GFI1B, PIBF1, DTYMK, C1QTNF3, SOX30, H2BC14, NDE1, RAVER2, PDZRN4, AKT3, SNX29P2, MNDA, CNTN5, POU1F1

Decreased expression (308):
LRPAP1, NENF, GALE, CSNK2A2, FAT1, INE1, KIF25, RUVBL1, PROP1, CTCF, DYNC1I1, SEPTIN4, PYCR1, PRAMEF12, RPL23A, SZT2, RPS25, UBE4A, IVNS1ABP, PPFIA4, GPRC5D, NIPAL3, DAPK2, CNTN2, CD8B,
RPL32, SCMH1, RPS18, SNF8, RPL37A, ATP1B1, COL11A2, GPD2, SHTN1, GGTLC2, RPS23, RND2, TPD52L1, RPS4X, DRAP1, PSMB1, CNGA1, ITGA10, POLR2B, NFIX, PPT1, RBM4, HSPB7, RPL41, CYRIB,
GLRX, NOTCH4, VPS26A, NOX1, RBPJL, ACAN, ELP3, SLC13A3, LGMN, MED12, GGA2, DCSTAMP, OMG, KIF2C, HTATSF1, BECN1, S100A3, LINC01565, TSPAN15, CADM3-AS1, GJC2, BMP4, DPEP1, KLHL12, ADAT1,
RPS8, JPT2, TSN, ALDH5A1, POU6F1, TSPY1, CLCN2, IL36A, ZNF669, RPL7, TNFSF15, RPS10, TRPV4, DLX4, SYBU, DIRAS3, DLX6, GABRB2, NGF, DTNB, LINC03124, ACYP2, PPIEL, RPS13, DDX21,
B3GAT1, FHL3, RAB27A, SEMA3G, LGI2, CHST3, TRIM17, RGS13, ME1, DHX9, OAZ3, NTSR1, DENND6B, NUCB2, PYGB, HDDC2, MSRA, GADD45A, SLC1A6, LRRC61, LTF, CFL1, LRRN2, EDN2, LINC01963,
KCNJ9, EDAR, ZNF76, THNSL2, EXT2, UBE2C, GPR75, CD38, AAAS, RPS14, ADAM20, ADSS2, IFNB1, GPM6A, CHRNA2, NEIL1, AP1M2, CFAP74, MYH11, IFNA17, MOCS1, HSP90B2P, F3, LINC01260, BLCAP,
GOT2, RABEP1, RNF24, RPS24, FIG4, CACNA1I, CYP26A1, LY6G6D, YBX1, PFKFB4, SOD2, IRF5, RPL31, CCRL2, EEF1AKMT3, OR10J1, DEDD, ZNF215, YWHAB, MYBPC3, SPDEF, YWHAZ, FRMD1, TBL2, MEPE,
RPL9, APOL5, KRT76, CASR, RPL27A, PABPC4, OR10H1, ORC2, ID3, ATP8B2, ARPC5, TTC39A, MLEC, RPL27, RNASET2, PRB4, METTL13, KCTD17, PDE1B, PLEKHB1, IGLL1, PPP1R17, MIR9-1HG, APOBEC3C, BEGAIN,
EIF2S3, SLC6A16, ADPRH, GORASP2, ANP32E, RPL19, GIMAP5, GPR35, CD8A, CTSB, RAD21, METTL3, PCNX2, KIR2DL1, FAM131B, H2BC5, SSBP3, PDK4, ALDH3A2, MPP1, RNPEP, PTMA, CD59, GPRC5B, ABCG4,
LBR, INSL4, RAB40B, ACSM5, PRB3, EPS8L2, EEF1A1, OR7A5, F8, PGK1, PLIN1, RPL21, ELK4, FDFT1, PTPRO, SCRG1, NEAT1, STEAP3, PSMC3, CRHR1, EIF3E, PDE1C, NDUFV2, DERL1, TSR2,
GDF5, KMT2D, CKMT2, P2RX4, CNMD, TPD52, EML3, RING1, OR1F2P, RPS11, PRB1, PNN, TNR, PRAMEF11, MTCH2, KTN1, HROB, GNA14, TREML2, HLA-DOA, CBL, BMP6, SFI1, ZNF415, KCNC1,
TRPM6, TNK1, HIPK2, CHRNG, CCNO, DPP8, UBA5, KLHL27, CHRND, EFHD1, SLC14A1, AGFG1, WDR4, RNF141, KANSL3, CPT1A, RPS6, HPCAL4, DUSP13B, PIK3R5, SIDT1, FAM168B, MATR3, SYT2, KIR3DL1,
STARD8, HTR5A, HMGB3, ITM2A, DHX8, NRXN3, AQP6, ITIH4

Gene set: BRD-K07740919
